# MGS1353 Murine male age12wk tib anterior day14 post glycerol injection v day0 GSE45577

Organism: Mus musculus
Source: Enrichr library SysMyo Muscle Gene Sets
Set type: genes differentially expressed in disease samples or models against controls
Resource: http://sys-myo.rhcloud.com/

Up-regulated or higher (229):
1110046J04Rik, 9030619P08Rik, A930003A15Rik, Abracl, Adam12, Adam19, Adamts5, Adgre1, Agtr2, Aif1, Akirin2, Akr1b8, Aldh1a7, Aoah, Aplnr, Arhgap30, Arl4c, Arl6ip5, Armh4, Asl, Atp13a1, Atp1b3, Atp2a2, B4galt5, Basp1,
Bmper, C1qa, C1qb, C1qc, Capns1, Casq1, Ccl5, Ccl8, Cd276, Cd300lb, Cd48, Cd52, Cd53, Cd68, Cd74, Cdk6, Cdkn1c, Cdkn2a, Cgref1, Chrnb1, Cilp, Clec4a3, Clec4d, Clec7a, Col14a1,
Col24a1, Col3a1, Col5a1, Col5a2, Col6a3, Coro1a, Coxfa4l3, Crybb1, Ctsh, Ctss, Cybb, Dusp11, E2f2, Efhd2, Emb, Engase, Exoc3l4, Ezr, Fbln7, Fcer1g, Fcgr1, Fcgr2b, Fcgr3, Fhit, Fkbp10,
Fkbp11, Flot2, Fn1, Fstl1, Gabrd, Gamt, Gimap3, Glrp1, Gltp, Gm11451, Gm15506, Gm17396, Golga7b, Gprc5b, Gpsm2, Gpx1, Gpx8, Gxylt2, H19, H2-Aa, H2-Ab1, H2-DMa, H2-DMb1, H2-Eb1, Hacd1,
Hmgn3, Ifi209, Ift27, Igf2, Il18, Inha, Irgm2, Itgax, Itgb2, Itih5, Itm2a, Kcnc2, Kcne5, Klf5, Krt18, Lamc1, Lamp2, Laptm5, Lgi2, Lgmn, Lpar1, Lrp11, Lsp1, Lst1, Lxn,
Ly86, Lyz2, Maged1, Maged2, Map1lc3a, Marcks, Marveld2, Megf10, Mest, Mfap2, Mmp2, Mmp3, Mpeg1, Mrc1, Mrc2, Ms4a4b, Ms4a7, Mybph, Mymk, Ncf4, Ndn, Ndrg4, Neu2, Nid1, Npdc1,
Ear2, Nrbp2, Nrn1, Obsl1, Olfml2b, Osbpl3, Palld, Pcbd1, Pdpn, Peg3, Pak1, Plekho1, Pnck, Pnisr, Postn, Ppic, Prkcb, Prpsap1, Psat1, Ptgr1, Ptms, Ptprc, Rab27b, Rab32, Rab40b,
Rassf5, Rcn1, Reep5, Rilp, Rrm2, Rsu1, Rtn4, S100a4, Scarb1, Sdc2, Sec16b, Selplg, Serpinb1a, Sertad4, Sfrp2, Slc38a1, Slfnlnc, Sln, Smarcd2, Smim3, Snn, Sparc, Spats2l, Srpx, Sypl2,
Tcaf1, Tcaf2, Tceal8, Tfpi, Thbs3, Thrsp, Timp1, Tlcd2, Tmed9, Tmeff1, Tmem164, Tnfaip8, Tnfaip8l2, Tnfrsf23, Lcp1, Trappc6a, Tril, Trim30a, Trim59, Trit1, Tspo, Ttc9, Tyrobp, Ubash3b, Vash2,
Wfdc17, Rad51, Zc3hav1l, Zfp579

Study: GSE45577
